MAPK13
Homo sapiens, Enrichr library LINCS L1000 CRISPR KO Consensus Sigs

Set type: genes differentially expressed after knockdown, knockout, mutation or overexpression of the named gene
Resource: https://maayanlab.cloud/sigcom-lincs/#/Download

Up-regulated or higher (249):
COL15A1, NELL2, RAB25, SYBU, SORD, DSE, CALR, KDM3A, MT1G, TP53I3, NR4A2, APOD, INSM1, LRRN3, PTPRE, SERPINA1, TNS1, SULF1, GATA6, PLOD2, MYL6B, IL1B, RAB38, IL1RN, RPS26,
PIP, JADE2, TPM2, CKB, DPYSL3, STAR, DNM1L, WFDC1, RBBP7, SAMSN1, MAGEA6, ZMYND8, RBM47, AOC3, NUPR1, PEBP1, HPGD, NME4, MRPL40, SERPINB1, AQP9, THBS2, AKAP12, COCH, TBC1D4,
MCAM, LBH, CHP1, CXCL11, PYCARD, PLN, GNS, ID3, HOXB7, ATP1B3, AK4, ACAT1, MAGEA3, CAVIN3, FERMT1, CXCL14, CA12, VEGFA, DCXR, MAGEA12, SLC2A3, HACD2, QDPR, HOXA5, SFRP4,
LAMC2, CST1, CFH, OLFML3, MAP2K6, ITGAM, PSMD11, FGL2, ARL4A, JCHAIN, ZNF580, MALL, DHRS11, CHRDL1, PDGFC, NRIP3, PHACTR4, CAMK2N1, BSPRY, REEP5, AMIGO2, MRPL23, PDCD4, PMEPA1, RNF128,
HOXC6, MTCL1, CHRM3, ACOX2, LTF, SFN, CCNG2, FN1, MXRA7, A2M, IGFBP5, PRKAR2B, PLEK2, MLXIP, DSTN, KCTD5, STEAP3, THBD, TPBG, BIK, PTPRO, NVL, PRKACA, PCOLCE2, PLEKHA1,
CLIC3, CSTA, MXRA5, MXI1, NKX2-1, ACP5, GPRC5A, FASN, UBE2E3, KRT18, COX7A1, ESRP1, TUBB6, CLEC5A, RRM1, CPM, FILIP1L, HSD11B1, BTG2, SNX7, TGFB1I1, SSR4, CLEC11A, CHGB, TNNC1,
HOOK2, HLA-DQA1, TGFA, FXYD3, PKP2, MMP12, INPP4B, KRT19, ALOX5AP, CCNB2, CAPN2, TIMP3, GNA11, SMS, ATP1A1, CDH1, HSD17B12, PHLDA1, EPB41L4B, SCNN1A, HERPUD1, ALDH5A1, ARHGDIB, RARRES2, UQCRC2,
SCAND1, ACTA2, GPD1L, RPS4Y1, TMEM164, CTSZ, CDC20, HOPX, TAGLN, SH3BGR, ENAH, HS3ST1, SLC39A6, ZNF331, RBBP4, LGALS3BP, CH25H, OLFML1, SMARCA1, EPCAM, NPY1R, ILK, KCNK1, RNASE6, EREG,
CEP170, MYH11, HOXB6, NDRG3, GJA1, WDR7, HES1, INHBA, DUSP5, MICAL2, IGFBP6, TSPAN8, ID1, PCCB, CHMP3, NRP1, CHN2, TMEM176B, IRS1, ZBED2, RCAN2, NDN, FBLN1, ITPR1, POSTN,
CCL13, ZNF395, CADM1, DSP, FGD6, EIF5A, SLC26A2, SNRNP25, RANBP1, NFU1, DCN, CAV1, TGM2, ZNF589, SYT1, MAPK13, SPINT2, SFTPB, POLE3, CHN1, ADGRF5, DPYD, ENTPD3, CARD10

Down-regulated or lower (245):
N4BP2L2, CYP2A6, GNL3, NPAS2, CLK4, ALDH3B2, MS4A1, MUC5AC, S100A9, CREB5, PRL, FXYD2, FMO3, ZBTB10, ATP6V0A4, REG1B, SASH1, EPHB3, SLC4A7, SEC24A, RBP4, TSPAN6, ABCC4, RHOB, IFI6,
PDZD2, SOD2, MSANTD2, LTN1, BCAM, HOXD1, BLVRB, MMP7, TAF15, PDZK1IP1, SUPV3L1, DUSP2, SST, ESF1, TFAP2C, CLDN4, IFNGR1, HMG20B, MGAT4B, EMX2, LMO4, SAR1B, MFAP3L, EVI2A, ABCC5,
F12, CCDC47, HP, MUC16, AKR1C2, RIPK4, STXBP3, U2AF1, HLA-A, ALDH3A1, NAMPT, PRRC1, NBPF10, TBC1D9B, MPHOSPH10, DMTF1, GABRP, RPS6KA2, P2RX5, TNFAIP3, LGR5, CPS1, HLA-B, KRT81, VWF,
CYP1B1, MEOX1, FGFR3, UGT2B15, UGT2B17, RTN2, ZNF423, SMC6, SACS, GNG11, EFNB2, HSPA1A, COL18A1, SPON2, BMP6, MCUR1, ADGRE5, ADGRG6, GRB7, SPRY2, SPRY1, FKBP11, NOTCH1, GSDMB, UGT2B28,
PTX3, VCAM1, SAT1, CXCL6, HLA-F, CD48, GPC3, IGFBP1, SDS, RELB, CXCL8, HLA-G, CSGALNACT1, TRIM29, PLAC8, SOX11, TMSB15A, TAP1, AKR1C3, ISYNA1, PSMB8, NCOA2, GATA2, TKT, IFI44,
PUS3, MAL, TBC1D31, ATP11B, AKR1B10, CHI3L1, DLK1, GMPR, FAF2, PROM1, SLC1A3, PSAP, GSTA1, HBB, RRBP1, PFKL, SEMA6A, TM4SF4, SLC16A6, MSLN, LTB, WIPF1, SNCA, CTSO, PRR7,
NEDD9, CASP2, MMP10, YBX3, CLU, ACKR3, ATF3, PITPNC1, PTGER4, DDX42, VNN1, CXCL1, PDGFA, NLGN4X, IMPA1, MARCKS, DST, FBXO5, PTGDS, SRGN, OXTR, FGB, MMD, KRT13, PF4,
KLF4, MMRN1, WT1, KYNU, EXT1, TFF1, S100A8, ALDH1L1, CEBPZ, TCF7, PMM2, NRCAM, PXDC1, ARG1, CAST, REG3A, GPRC5B, ADGRA3, ALDOB, FRY, PRKD3, TAGLN2, ZW10, LYPD1, TTYH1,
TRMT11, SLC7A1, CLEC2B, MMP3, SGK1, SOX9, SYNJ2, R3HDM4, DENND2D, ZFC3H1, HSPH1, TUBB2A, CX3CL1, PEA15, ATP6V1B1, CXCR4, AGPAT5, PI3, C6, AKR1C1, NSMF, LCN2, TNFAIP2, FABP4, CLINT1,
EIF3A, NOTCH2NLA, ABCC2, HBD, NOP16, LPAR2, KLHL9, PSAT1, SLPI, PRUNE2, MUC2, PPP4R3A, PLAG1, PSD3, S100P, PAK1IP1, DEFB1, HLA-C, WIPI1, PANK3
